Organism: Rattus norvegicus
Source: Enrichr library DrugMatrix
Set type: genes differentially expressed in rat or human cells and tissues after a compound
Resource: https://ntp.niehs.nih.gov/drugmatrix/

Up-regulated or higher (317):
Aadac, Acp2, Acsl4, Actl6a, Adtrp, Akr1a1, Akr1c14, Akr7a3, Alb, Ankrd13c, Ap2m1, Apcs, Apoa2, ARD1, Arf4, Arl2bp, Arl6ip5, Atp1a3, Atp5mc3, Atp5po, Atp6ap2, Avpr1a, Babam2, Banf1, C1galt1c1,
C1qbp, C5l1, Calm2, Cavin3, Ccdc126, Ccl6, Ccng1, Cdc50a, Cdc50b, Cdh17, Cdk11bl1, Cdk9, Cdv3l1, Ceacam9, Cept1, Chmp5, Chrac1, Churc1, Ciao2b, Clns1a, Cltc, Cmbl, Cnot10, Cnppd1, Cstb,
Ctsl, Cxcl9, Cycs, Cyp1a1, Cyp1a2, Cyp2c22, Cyp2c6, Cyp7a1, Diaph1, Dnaja2, Dnajc15, Dnajc24, Dnpep, Dohh, Dram2, Dusp11, Dusp2, Dync1i2, Eif2s1, Eif4a1, Eif4e, Eif5, Eif5b-ps1, Emc10, Emc6,
Ephx1, Ephx2, Erlin1, Fabp1, Fahd2a, Fam98a, Fastkd2, Fbxw5, Fcf1, Fetub, Fgf9, Fth1, G3bp2, G6pc1, Gc, Glod5, Glul, Gpha2, Gspt1, Gsta2, Gstm1, Gstt3, Hao2, Havcr1, Hmga2,
Hnrnpk, Hnrnpm, Hrg, Hsd3b7, Hspa8, Hspb8, Hspe1, Inpp5b, Insig2, Ipo7, Irak1, Itpa, Jagn1, Katnbl1, Kcna2, Kctd6, Kdelr2, Lage3, Ldha, Ldhal1, LOC100125365, LOC120101643, LOC302085, LOC690257, Lsm5,
Ltap1, Lypla2, Macroh2a1, Mbd3, Mdh2, Med21, Mif, Mmp2, Mogs, Mpc1, Mrpl17, Mrpl9, Mrps12, Mrps30, Mrps33, Mrps5, Mrps7, Nae1, Ndufa3, Ndufa5, Ndufb11, Ndufb5, Ndufb8, Nedd8, Nek7,
Nfe2l2, Cbfb, Nipsnap3a, Nlgn2, Nme2, Nptxr, Nqo1, Nr1h4, Nufip1, Osbpl9, Pabir1, Pacc1, Pcbp1, Pdcd6ip, Pdia5, Pecr, Pef1, Pemt, Perp, Pfdn5, Pgam1, Pgap6, Pgcka1, Phb2, Phlda3,
Pkdcc, Plin3, Plpp2, Pmpca, Pola2, Polr2g, Pon2, Popdc2, Ppa1, Ppp1cb, Ppp1r3c, Ppp2ca, Prelid1, Prps1, Prpsap2, Psma4, Psma5, Psma6, Psmb3, Psmb7, Psmc1, Psmc2, Psmd2, Psmd5, Psme1,
Ptcd3, Pum3, Rab11a, Rab5if, Rack1, Rad23b, Ran, Rbbp6, Rbbp7, Rbis, Rbm8a, Rbp1, Rfc1, RGD1563521, RGD1564906, Rheb, Rhoc, Rita1, Rnpc3, Rpl10, Rpl10a, Rpl12, Rpl23, Rpl32, Rps17,
Rps19, Rps20, Rps6, Rps8, Rpsa, Rrp7a, Rsl1d1, Rtcb, Sap30bp, Sars1, Scn4a, Selenof, Selenow, Serpina10, Serpina3c, Serpini2, Sert1, Setd1a, Sfpq, Shfl, Shmt2, Slc16a1, Slc40a1, Slc7a12, Slk,
Smad5, Smagp, Smim7, Snrnp27, Snrpel1, Sod2, Son, Sorbs2, Spp2, Sptbn1, Ssna1, Sstr2, Stt3b, Sub1, Sult1e1, Sult2a1, Tacr1, Tagln2, Tbca, Tbce, Tcp1, Tent2, Tfam, Tfrc, Tgoln2,
Timm10, Timm13, Timm8a1, Tln2, Tmed7, Tmed9, Tmem14c, Tmem223, Tmem256, Tomm22, Tpd52l2, Trappc13, Trnt1, Tsku, Tspan12, Ttc19, Tubb4b, Txn1, Txndc12, Txnip, Tyrobp, Uba2, Ubl3, Ugdh, Ugt2b15,
Uqcrc2, Urod, Use1, Usp14, Usp18, Vdac2, Vdac3, Vmp1, Vps51, Wapl, Washc3, Wdr13, Ybx3, Yrdc, Ywhah, Zc3h15-ps3, Zfand6

Down-regulated or lower (283):
Vtn, Lrpprc, Pts, Atp5f1a, Mag, Pmvk, Sigmar1, Mat1a, Amfr, Cth, Nsdhl, Ca3, Abcb11, Lhpp, Fmo5, Cyp2e1, Hspa5, Fasn, Rnf130, Acat1, Dnajc3, Tat, Tsc22d1, Kat2b, Slc66a2,
Acly, Mrps35, Ctsc, Cpb2, Bri3, Slpi, Sdhb, Map2k5, Fads1, Hadh, Itih4, Adra2b, Samm50, Ak3, Hspb3, Pdia3, Cdh1, Acadvl, Comt, Ndufs2, Cideb, Pxmp2, Pck1, Rida, Anapc11,
Fgb, Cyp2a2, Proc, Uso1, Tpsb2, Cpn1, Sdc2, Wfdc2, Psmb4, Trap1, Ghdc, Npc2, Stac3, Fads2, Macrod1, Acsl1, Abca8a, Pccb, Emc3, Ivd, Canx, Sdf2l1, Ftcd, Tmem53, Acss2,
Smim14, Lman1, Gcgr, Cyp3a23-3a1, Tprg1l, Echs1, Amacr, Bach1, Selenbp1, Creg1, Plg, Prkd3, Dstn, Cxcl1, Csad, Ccs, Cpt1a, Tpt1, Apoa1, Atp5mc1, Khk, Rai14, Ppp4r3a, Creld2, Abcc6,
Eci3, Gnmt, Nrep, Cdo1, Iah1, Slc22a7, Ehhadh, C4bpa, Ces1c, Asgr2, Ypel3, Prodh1, Gdf15, Serpina3m, Pfkfb1, Slc37a4, Gamt, Enpp2, Cd302, Mtch2, Pttg1ip, Larp4b, Serpina3n, Copz1, Col18a1,
Pah, Srsf5, Rdh16, Manf, Fabp7, Klkb1, Sc5d, Hp, Ddc, Serp1, Slc6a13, Aldh3a2, Ndufb7, G0s2, Tmem205, Hprt1, Ttn, Upb1, Mtarc1, Nlrp6, Pdia4, Lrp1, C1s, Ptgr1, Smpdl3a,
Rrbp1, Otc, Mgst1, Arhgef19, Slc19a2, Trir, Gbe1, Slc25a30, Azgp1, Ccdc47, Fbp1, Rarres2, Cyp51, Pc, Rcl1, Fh, Pon1, Scp2, Acadl, Apoe, Cyp2c11, Bnip3l, Taldo1, Lipc, Depp1,
Lcat, Slc10a1, Mtarc2, Dhrs3, Park7, Pigr, Gsta3, Acox2, Adh1c, Nipsnap1, Enpp3, Gch1, Dio1, Msrb1, Kmo, Snw1, Aldh6a1, Dmgdh, Ppp1ca, Adi1, Fdft1, Ugp2, Idi1, Orm1, Selenop,
Dhrs1, Serping1, Clu, Cfi, Hsd17b2, Tmem176a, Fah, Plpp3, Srd5a1, Hpn, Rpl39, Abhd14b, Nit1, Isca2, Tm4sf4, Grhpr, Prph, Msmo1, Vegfa, Cyp3a18, Agt, Nr0b2, Ahcy, Atp5f1c, Fam162a,
Bsg, Dgat2, Sod1, Rnase4, Sds, Sparc, Gjb1, Cpq, Urah, Eef1b2, Tst, Lypla1, Mbl1, Dcxr, Mvk, Lamtor2, C4bpb, Hacl1, Adhfe1, Nit2, C3, C9, Mcee, Rpl35a, Mvd,
Dhtkd1, Etfb, RGD1565157, RGD1565889, Fmo1, Bkgd, P4hb, Stmp1, Baat, Apoc1, Itih3, Cxcl12, Uox, Slc27a2, Decr1, Ang, Crym, Gys2, Pdk1, A2m, Ciao2a, Rps11, Cp, Wbp1l, Zfp36l1,
Stap2, Aox1, Tmbim6, F5, Acp3, Nupr1, Pklr, Acox1

Gene list: Granisetron-175 mg/kg in Water-Rat-Liver-0.25d
